# CPC014 HCC515 6H-uzi/1930680-10.0

Organism: Homo sapiens
Source: Enrichr library LINCS L1000 Chem Pert
Set type: genes differentially expressed after treatment with a drug or compound
Resource: https://clue.io/

Up-regulated or higher (97):
AAGAB, AAK1, AKR1A1, ALDH18A1, ANAPC5, ANK2, ANXA11, API5, APOA1, ARID4B, ASB4, ATN1, ATP8B2, BCL6, BICD2, CACNA1D, CACYBP, CAD, CALU, CCDC81, CCR9, CD4, CD52, CDH17, CDK10,
CHTOP, CLCNKB, COCH, COL4A3, CORO1A, CPNE6, CREB3L1, CRYGB, CTAG2, CYP2R1, DEFB1, DHX38, DICER1, DOCK9, DUSP3, DUSP7, ECEL1, EPB41L1, ESR1, ETF1, FGA, FMO2, FPGS, GATA2, GBE1,
GGA2, HDC, HSPH1, HTR2C, HTR3A, IGF1R, IGFBP1, IGHM, IL16, INHBE, INO80B, KCNA2, KCNQ2, KCNS3, KERA, KIF17, KLHL9, KLK13, KRIT1, MCTP1, NAP1L1, NCOA3, NHLRC2, NOX4, OR7C1,
OSBPL7, PGAM1, PIGF, PPP1R7, PPP3CB, PRLH, PSD4, RAB31, SNHG20, STUB1, SYT5, TAPBPL, THRA, TIMELESS, TM2D3, TM4SF1, TRPM3, VIPAS39, XPNPEP2, ZBTB3, ZNF586, ZNRF4

Down-regulated or lower (77):
ABHD4, ACTN2, ADCY9, AGRN, AKAP9, ANKRA2, ARHGAP26, ARPP19, ASMT, BRD4, C19orf53, CALCB, CASP10, CCDC25, CDH6, CEP85, CEP97, CGRRF1, CHD3, CLSTN3, COL4A6, COPS7A, CUL9, CYP2A6, DAXX,
DHRS7, DNAJA2, DOCK6, DPT, DPYD, DRAP1, DRD1, DSP, DUSP10, DVL2, EGLN2, EIF4EBP1, ELK4, ENTPD1, EPHA7, EPS8L2, ESD, ESRP2, ESRRA, FASTKD5, GALR2, GNL3L, GPATCH8, GUCY1B1, HCN2,
HDGFL3, IFRD2, KDELR2, LMO4, MAGEC3, MBNL1, NGB, NQO1, NR0B1, NR0B2, PIGV, POLR2E, PPP1R15A, PRB1, PRKCQ, PSMD4, PSMG1, RAP1GAP, RASSF2, RNF24, SCCPDH, SGCB, SH3BP5, STK25, TIMM17B,
TRMT5, WIPF2
